Organism: Homo sapiens
Source: KnockTF
Method: differential expression after knockdown or knockout of a transcription factor or cofactor; direction is not given

Most changed genes, in the source's order (500):
MGC27382, DEFB127, TGFBI, LEP, FAM187B, STK32B, CHGB, DKFZp434L192, KCNU1, GRK7, ZNF257, IFNA1, SMR3A, STATH, IGSF5, RFPL1, DDX53, RGS7BP, FBXO15, MMP21, MNDA, OLIG3, LOC253573, GYS2, SULT2A1,
LGALS2, AADACL2, RACGAP1P1, KLHL32, PRG4, WIF1, TXLNB, C8G, MMP10, INSC, TAAR1, TUBA8, FETUB, CDR1, CYP2C19, SPZ1, THSD7B, MSC, RAG2, RAPGEFL1, ZBED2, LY96, LENEP, OR1G1, PRICKLE2,
CAPZA3, KLHL34, H3-4, SPACA1, DEFB129, NINJ2, SNORA78, SCUBE2, SLC5A4, DBIL5P2, FIGLA, GLI4, MRPL45P2, SLC7A10, LILRA4, LSP1, LINC02870, MTNR1A, COL15A1, PRSS33, GAPT, OPN4, C10orf55, CNTN3, OR1E1,
SPINK4, DRD1, PALMD, BTLA, CYRIA, ANKRD34A, IAPP, TMEM26, NME5, TGM7, ID2B, NPFFR1, PLA2G3, ANGPTL6, DYDC2, ZNF853, ASIP, ORM1, SLC26A8, GALR3, MAGEA12, CA6, STARD5, LHFPL3, C10orf71,
SERPINB12, IL25, NUP210L, GPR84, RNF5, RP1, ADAM2, FAM78B, TCEAL7, ZBTB8B, STAT4, LILRA6, LRRC19, SPANXB1, KDR, CTNNA2, CD300LD-AS1, EDARADD, MMP17, OXGR1, THBS2, CYP27C1, FMR1NB, NPY, VTCN1,
HS3ST3A1, STARD9, FXYD7, TSGA13, BIN2, SERPINF1, CLVS2, KCTD4, MAB21L2, HERC1, CNPY1, MIA, SCG3, PEG3, ADAM30, PTGER2, DMRT2, ANP32D, ZNF662, RASL12, FREM3, GCM2, OR7E24, C17orf78, PTPN13,
NELL1, OLFM4, UGT2B17, CD226, PRIMA1, RAB39B, NLGN1, NEBL, PLA2G1B, TMEM200A, LRRC4, KRT75, OR1A2, OR2A4, LOC284294, TTC29, HACD4, HTRA4, UNC80, REG1CP, GPR22, IGLL1, EDNRB, PRKACG, ST6GALNAC3,
CD300LF, TMSB15B, TFAP4, FMO6P, LCN1, ACOT12, EPYC, SCNN1D, MBL2, NPY1R, SOST, SCN1A, PVALB, BARHL1, CXorf58, VN1R2, OR7A17, CPS1, MAGEB3, CYP7B1, NOD2, PHF21B, PLCZ1, CLCA4, RAI2,
CSNK1A1P1, SERPINA7, GNA14, PIK3R6, FRMD7, PLPPR4, KDM5D, DYNLRB2, SMC1B, ANXA10, CD1D, ATOH1, FBLN7, SH3GL1P1, LYPD5, PADI4, TRIML2, DOC2A, TMEM151A, TSTD2, KAAG1, OR52A1, BTBD17, LINC01587, KIR3DL1,
SLC6A1, VSIG1, CMTM1, KRT82, FSTL5, MEOX1, CYP2F1, RAB40AL, SHBG, LMO2, MMP24, CYP11A1, LOC1720, NNMT, SLC35F3, ZNF792, SPDYA, PGLYRP3, LOC440704, MMP13, SNX8, CABP2, FAM24A, OR6B1, IGF1,
TDRD9, NLGN4Y, SAXO1, CRISPLD1, SLC5A1, KRTAP4-4, MEOX2, SRGAP2, OR8D1, PRR9, FAM9A, CD34, POLR3E, ZNF674, RNF182, TTC41P, NELL2, KRTAP3-1, ONECUT1, LILRP2, SPHKAP, SLC27A6, CRYGB, SYCP1, ELF5,
STARD8, DCST2, SPIB, DPY19L2, MAGEC3, LPIN3, GLYATL1, SIRPG, PRSS54, ZFP92, DEFA4, TMEM95, CDY1, RYR1, RBM46, DSG3, PDE4B, CYP4F11, GPR101, CTSE, EPHA7, GPR146, PLVAP, SPINK6, CYS1,
GNB3, ST3GAL1, KIAA0408, CLDN14, LY6D, IL1RAPL2, LIPI, CDH16, MMP7, TAS2R9, SPATA4, GMFG, FGF19, ANKRD45, MAP3K15, XG, ITIH3, PCBP3, F9, VMO1, GCKR, ABCC12, LINC02860, HPCA, LOC100130950,
GUCY1B2, ZMAT1, CDH15, TSPOAP1, DEFB122, MMP3, HS3ST6, NKAIN1, ZNF844, NFE2, IFNK, SLC22A2, MCHR2, XIRP1, MPP4, PLAC8, SPO11, TRIM17, APBB1, USP5, HBBP1, FGF8, GPR61, UGT1A1, CDH18,
CCL2, LOC100130452, GRIK1-AS1, AMBN, OR51B6, COL11A1, PALM2AKAP2, PNOC, MMP1, CLDN18, SSTR5, LOC283038, DLX5, OIT3, MIR302B, CCDC158, UBQLN3, IL5RA, BAALC, CYP4B1, RPS4Y1, BTNL8, SSX2B, CST9L, GABARAPL3,
DNAJB7, TMSB4Y, S100B, KITLG, ACTN3, HPR, CDH12, ALX4, CCL16, CPXM1, POU5F2, UCN3, CXCL6, GZMM, RNF217-AS1, SPOCK1, DCAF4L2, HCG27, SCCPDH, FAM170B, DLGAP2, TMEM91, OR1A1, KCNS1, LOC145837,
C6orf58, HOXC5, OR12D2, IRGC, ELMO1, NUPR1, ZNF883, PMS2P4, EFNB1, MOS, PHEX, TAS2R7, NRXN2, PIK3CD-AS1, CMTM2, PCSK1, CPSF1, SRRM5, EPX, HTR1D, PLEKHG7, NLRP14, RBPMS2, KERA, KCNN2,
KRTAP9-8, CYTIP, STPG3, PCDH8, RUNDC3B, BRDT, NOX3, SNTN, PCDH11X, LGR5, PPM1E, YPEL4, NPBWR2, TEX56P, CCDC83, MCF2L2, RASL10B, OLFML1, CYP4F29P, CHST9, EYS, MYH2, GBGT1, CHRM5, XKRX,
S100A12, NEUROD2, SELE, TMC7, ST8SIA3, NEU4, P2RX3, PDGFRB, NCKAP5, TG, KIAA1210, GPR52, LOC374443, NOS2, GLOD5, UGT2B4, TRIM54, TM4SF4, CCDC122, FGF3, CHRM4, F2RL2, KLRF1, ZNF76, PTCHD1,
C8A, RGL4, GHR, DLGAP3, RFX4, AGBL1, SEMA3E, RSPH9, CLPS, EMX1, LECT2, CTSW, KIR2DL3, DEFA5, PLIN1, P4HA3, VAT1L, RNF126P1, PROK2, ZEB2, RAB43, LOC340357, BMP3, SNORA71A, CCL13

Perturbed factor: GATA6 (DataSet_03_110)
